Gene list: BRD-U70626184_BI-2536_PC3_24_h_1.11_um
Species: Homo sapiens
Database: Harmonizome dataset LINCS L1000 CMAP Signatures of Differentially Expressed Genes for Small Molecules
Set type: small molecule perturbation
Association: gene-small molecule associations by differential expression of gene following small molecule perturbation
Measurement: gene expression by L1000 assay

Increased expression (60):
SPINT2, NNMT, DYNLT3, LDLR, 1060P11.3, MT1F, GATA3, AGTR1, DNAJC12, DACH1, CYCS, CDH1, SLC2A3, KRT20, FZD5, STMN2, SERPINI1, ZNF331, NPTX2, DNAJC6, SH3YL1, SEL1L3, EIF1AY, NPY1R, ANK3,
TENT5A, NEBL, CHGB, EPCAM, C5, TPD52, IRS2, BASP1, FZD1, TSPAN13, PTP4A1, FOSL2, LXN, CD55, BZW2, PMAIP1, LGR4, DDX3Y, CXADR, GRWD1, ANOS1, LY75, SLC1A1, AHR, DUSP5,
NR4A2, AQP3, RGS2, PCSK1, TOX3, PLS1, MAFF, SLC26A2, SIK1, MAP7

Decreased expression (23):
- AKR1B10 (aldo-keto reductase family 1 member B10)
- AKR1C2 (aldo-keto reductase family 1 member C2)
- ALB (albumin)
- ALDH1A2 (aldehyde dehydrogenase 1 family member A2)
- ALDH1A3 (aldehyde dehydrogenase 1 family member A3)
- CD36 (CD36 molecule (CD36 blood group))
- COL5A1 (collagen type V alpha 1 chain)
- DIPK1A (divergent protein kinase domain 1A)
- DMD (dystrophin)
- EFEMP1 (EGF-like fibulin extracellular matrix protein 1)
- EIF5A (eukaryotic translation initiation factor 5A)
- FHL1 (four and a half LIM domains 1)
- GMPR (guanosine monophosphate reductase)
- HLA-DQA1 (major histocompatibility complex, class II, DQ alpha 1)
- IFI16 (interferon gamma inducible protein 16)
- IGFBP3 (insulin like growth factor binding protein 3)
- IGL (immunoglobulin lambda locus)
- LYPD1 (LY6/PLAUR domain containing 1)
- NES (nestin)
- PFN2 (profilin 2)
- PTGIS (prostaglandin I2 synthase)
- SERPINE1 (serpin family E member 1)
- WT1 (WT1 transcription factor)
